Perturbed factor: YY1 (DataSet_01_18)
Organism: Homo sapiens
Source: KnockTF
Method: differential expression after knockdown or knockout of a transcription factor or cofactor; direction is not given

Most changed genes, in the source's order (500):
IFI44L, C7orf57, TREM2, EPHX2, LRRC25, JCHAIN, PXDNL, TECRL, TTC29, CNN1, RAB25, MYH1, FLJ16779, DEFB129, YJEFN3, OLFM4, INSYN2A, ZNF404, GIMAP7, IGSF11, NCKAP5, KAAG1, C11orf96, GPR22, LOC253573,
TNNC1, ID2B, LOC286083, MYBPC2, MEOX2, CD300LD-AS1, EEF2KMT, STAP1, IL27, H1-4, ZNF423, ASTN1, IL22RA2, IQCF2, RSPO1, CDH16, PLEKHG7, DLX5, ASPA, ANP32D, CLCA1, MMP17, SEMG2, CALML6, PYCR3,
BTNL8, LOC339568, C1QTNF12, CTCFL, FAM131B, RAB9B, CLVS1, ENHO, ADGRE3, PVALB, FSTL5, MOGAT3, KRT72, CRLF1, SGIP1, GP9, TIE1, RPE65, GLI1, DAPL1, OR8G1, GLRA2, OIT3, SPIC, SPINK7,
HDX, TMPRSS4, SLC46A2, GNMT, CPN2, H3-3A, CD300LF, ENPP6, GAS2, SPATA3, CYP4F12, RYR1, DMKN, NPTX2, YY1, FIGLA, SPMIP2, KLK11, CLEC12B, CCL4, XKR4, ZNF382, SPG7, AKNA, GRB14,
IL10, H2BC11, LRP1B, SCUBE1, FLJ12825, PPP4R3C, PDYN, INHBE, PLCZ1, SLC10A2, MGC27382, ZNF90, TBX22, C11orf65, CDK5R2, TH, LOC100132891, DPEP3, PMS2P4, TNFRSF13C, OMD, FAM3B, TMEM98, KRT15, SNX31,
TNFRSF1B, FCRLB, CCL8, POLM, CCL23, TSTD2, NKX6-2, MAK, COX8C, LIM2, S100A9, PRSS50, CDH12, H2BC1, DPY19L1P1, COL15A1, STK11IP, GBX2, LDHAL6A, IGSF21, GPIHBP1, SRGAP2, PTH2R, MXRA5, OCA2,
FAM111B, HCG4, TPSD1, LOC1720, IL11, SLC8A3, C8orf48, LINC01555, CC2D2B, ANGPT4, NHERF2, SERPINA10, U2AF1L4, ZNF556, CCL24, LGSN, FGF20, SPN, UCN, TMEM176B, EMILIN3, ALDH1A2, WBP2NL, ASB15, CARMIL3,
SLC17A2, ZBTB48, LY96, ZSWIM2, TSSK1B, CPA6, IFI6, ZNF470, ACTL9, SLC35F4, HLA-DRA, KMT5C, DNMT3L, FGF10, ARL14, RETN, FAM194C, PKDREJ, LCN15, CACNA1B, CFAP57, LOC339807, SDR9C7, TMEFF2, CELA1,
AVP, PRKACG, CFAP97D1, CABCOCO1, FAM187B, SLC26A3, VSIG4, IL23A, H3C3, PDZD9, ZNF415, CBFA2T3, GDAP1, ZG16, SLC46A3, LOC285593, CCDC83, C20orf96, TEX56P, PNLIP, HESX1, GNG8, ISG15, GLTPD2, FNDC7,
GRIN3B, RIBC2, SELPLG, PNLIPRP2, UCP1, RHBDL1, EVC2, PLAG1, AACSP1, NGB, SERPING1, RBP4, ADAM7, ZNF165, MINAR1, NALF1, ZNF324, ZPBP2, DOCK2, HP, SLC16A4, TEC, AICDA, KIF7, CLRN3,
FJX1, SALL2, BATF, TRARG1, CDRT15L2, ACSM2A, ASCL1, FGF21, MYOM1, ANKRD36B, NSUN7, MICAL1, PRR18, RNASE2CP, UMODL1, PLSCR2, TIMD4, CXorf58, LOC285419, RLBP1, MALAT1, LOC285740, XKRX, MAP3K12, B4GALNT4,
CBLIF, ZNF461, AKR1D1, RGS17, TMPRSS11E, ACOT6, TUBA1A, POU5F1P4, ZNF750, CDX4, IFNK, RAPSN, ST6GALNAC6, ESPN, RP1L1, GPR45, ADAM2, RHOH, SERPINF1, CFAP90, DUOXA2, MS4A5, FGR, AHSG, NTN3,
ZNF705G, TAS1R2, TMEM132C, KCNA3, SLC5A8, LEP, SOAT2, ESX1, HBD, CHI3L1, ARL9, ASB5, FXYD1, LINC01553, EBI3, ADRA2A, MEGF6, PPP1R3A, ZNF134, KHDC1L, PNOC, KCNU1, STOML3, DOK2, PPP1R16B,
KRT33B, CHAT, GPR171, NECAB1, PRSS8, ACMSD, FRMPD1, LOC100129935, RAB4B, OR1F2P, CDC42EP5, NME7, CLEC14A, LRRC3, CNTN3, IL31RA, FKRP, H4C13, TNIP3, SPATC1, PCOLCE2, GJB1, IL23R, TFPI2, CYP3A5,
LOC647323, EEF1A2, GPR25, ZNF674, PDE1B, TM4SF18, RTL5, MTA2, AOX2P, TLR5, DGKI, AADAC, SERPINB4, SPMAP1, C7orf33, RPRML, TMPRSS13, RERGL, ZBED6, TEDC1, FRMD5, PRG2, FMO4, BFSP1, KIR2DL1,
GYPE, LOC283038, FOLR2, POU4F3, TNNC2, MAL2, EFS, TPRXL, RBP7, SCRT1, NTNG2, SPATA31H1, NHLH1, IGSF9, B3GNT3, TAS1R1, MATN3, KLRA1P, PDE6H, MYF5, AKR1E2, C1orf87, TRPA1, CIMIP5, BEND5,
SIGLEC9, GPR146, C5orf47, H3C11, CD36, APOA1, KCNE1, SOX14, LSP1, HNF4G, H1-9P, PPM1J, NLRP10, RRN3P3, C1QC, PHF21B, GPC4, DPH3P1, WFDC6, GIMAP2, ZSCAN4, SLAMF8, APCS, IGLON5, AP4S1,
FGF13, BPESC1, IFIT2, FCGBP, CNTN4, TTLL2, FIMP1, TNFSF11, KRT33A, GHSR, CCDC106, DACT1, SOX21, AKAP5, BRME1, IYD, GPC6, EPB42, LINC01558, ZSCAN12P1, SNAI3, ACSM2B, MIXL1, TAS2R38, S100A8,
NUDT4, PTPRCAP, TRIB3, BTLA, ST6GALNAC3, TPPP2, LHX1, CAV3, HAS1, IDI2, AQP10, CXCL16, RPS11, GPAT3, SLC13A2, GJD4, PCDHGB6, KCNN1, ANKRD31, PDCL2, LHCGR, CLDN16, MCF2L2, GSTT4, HOXB2,
LOC284294, SYCN, SNRPN, KRT35, PLEKHO1, CHL1, PLN, B3GAT2, ARSI, ZNF362, P2RY2, PIK3C2G, ZNF517, TCL1B, LOC148696, OR10A3, NPVF, TCF15, KRT1, MYC, MRGPRX2, SOX3, TRIM72, LRRC45, BHMT2
